Organism: Homo sapiens
Source: Enrichr library LINCS L1000 Chem Pert
Set type: genes differentially expressed after treatment with a drug or compound
Resource: https://clue.io/

Up-regulated or higher (105):
- CUL5 (cullin 5)
- MVB12B (multivesicular body subunit 12B)
- FAM182B (family with sequence similarity 182 member B)
- CMA1 (chymase 1)
- CBLL1 (Cbl proto-oncogene like 1)
- AKAP9 (A-kinase anchoring protein 9)
- ELOVL6 (ELOVL fatty acid elongase 6)
- SOX4 (SRY-box transcription factor 4)
- ARSD (arylsulfatase D)
- GART (phosphoribosylglycinamide formyltransferase, phosphoribosylglycinamide synthetase, phosphoribosylaminoimidazole synthetase)
- NR0B1 (nuclear receptor subfamily 0 group B member 1)
- MAP3K4 (mitogen-activated protein kinase kinase kinase 4)
- AAK1 (AP2 associated kinase 1)
- GP9 (glycoprotein IX platelet)
- DNMT1 (DNA methyltransferase 1)
- QPCTL (glutaminyl-peptide cyclotransferase like)
- LBR (lamin B receptor)
- BAP1 (BRCA1 associated deubiquitinase 1)
- GHR (growth hormone receptor)
- PTPRF (protein tyrosine phosphatase receptor type F)
- NPBWR2 (neuropeptides B and W receptor 2)
- GGT1 (gamma-glutamyltransferase 1)
- APBB2 (amyloid beta precursor protein binding family B member 2)
- BET1 (Bet1 golgi vesicular membrane trafficking protein)
- GRTP1 (growth hormone regulated TBC protein 1)
- ARIH1 (ariadne RBR E3 ubiquitin protein ligase 1)
- GGTLC1 (gamma-glutamyltransferase light chain 1)
- TEX41 (testis expressed 41)
- AIRIM (AFG2 interacting ribosome maturation factor)
- DUSP22 (dual specificity phosphatase 22)
- CDKN2A (cyclin dependent kinase inhibitor 2A)
- FAM131B (family with sequence similarity 131 member B)
- FAM120A (family with sequence similarity 120 member A)
- ACKR5 (atypical chemokine receptor 5)
- B4GALNT1 (beta-1,4-N-acetyl-galactosaminyltransferase 1)
- C2CD3 (C2 domain containing 3 centriole elongation regulator)
- CCN1 (cellular communication network factor 1)
- ALG8 (ALG8 alpha-1,3-glucosyltransferase)
- BBIP1 (BBSome interacting protein 1)
- NRG1 (neuregulin 1)
- NBR1 (NBR1 autophagy cargo receptor)
- MTF2 (metal response element binding transcription factor 2)
- PYY (peptide YY)
- CACNA1D (calcium voltage-gated channel subunit alpha1 D)
- MELK (maternal embryonic leucine zipper kinase)
- COPS8 (COP9 signalosome subunit 8)
- CCDC59 (coiled-coil domain containing 59)
- DAPK1 (death associated protein kinase 1)
- APOA1 (apolipoprotein A1)
- MNAT1 (MNAT1 component of CDK activating kinase)
- ARL4C (ARF like GTPase 4C)
- PRCP (prolylcarboxypeptidase)
- ZXDB (zinc finger X-linked duplicated B)
- ALDH7A1 (aldehyde dehydrogenase 7 family member A1)
- ACOX1 (acyl-CoA oxidase 1)
- NR0B2 (nuclear receptor subfamily 0 group B member 2)
- DYRK2 (dual specificity tyrosine phosphorylation regulated kinase 2)
- MICOS10P1 (MICOS10 pseudogene 1)
- CDO1 (cysteine dioxygenase type 1)
- EPS8 (EGFR pathway substrate 8, signaling adaptor)
- IGHM (immunoglobulin heavy constant mu)
- APOOL (apolipoprotein O like)
- CDK6 (cyclin dependent kinase 6)
- ENTPD4 (ectonucleoside triphosphate diphosphohydrolase 4)
- CYP2A6 (cytochrome P450 family 2 subfamily A member 6)
- ASCL1 (achaete-scute family bHLH transcription factor 1)
- ITCH (itchy E3 ubiquitin protein ligase)
- GLRX (glutaredoxin)
- AURKA (aurora kinase A)
- CCNA1 (cyclin A1)
- IMPDH1 (inosine monophosphate dehydrogenase 1)
- MTMR7 (myotubularin related protein 7)
- ATXN2L (ataxin 2 like)
- CTNNA1 (catenin alpha 1)
- C6orf62 (chromosome 6 open reading frame 62)
- CHI3L1 (chitinase 3 like 1)
- AK2 (adenylate kinase 2)
- APOE (apolipoprotein E)
- ATP6V1D (ATPase H+ transporting V1 subunit D)
- MAP2K2 (mitogen-activated protein kinase kinase 2)
- GLI2 (GLI family zinc finger 2)
- CPSF7 (cleavage and polyadenylation specific factor 7)
- ABR (ABR activator of RhoGEF and GTPase)
- HERC6 (HECT and RLD domain containing E3 ubiquitin protein ligase family member 6)
- XPO7 (exportin 7)
- DNASE1L2 (deoxyribonuclease 1 like 2)
- ADAM20 (ADAM metallopeptidase domain 20)
- NCR3 (natural cytotoxicity triggering receptor 3)
- CMAS (cytidine monophosphate N-acetylneuraminic acid synthetase)
- C11orf71 (chromosome 11 open reading frame 71)
- ATP6V0A2 (ATPase H+ transporting V0 subunit a2)
- ANKRA2 (ankyrin repeat family A member 2)
- ACKR4 (atypical chemokine receptor 4)
- PMP22 (peripheral myelin protein 22)
- CYP4F11 (cytochrome P450 family 4 subfamily F member 11)
- NUDCD3 (NudC domain containing 3)
- ZXDC (ZXD family zinc finger C)
- CD163 (CD163 molecule)
- CAPRIN1 (cell cycle associated protein 1)
- CEP170 (centrosomal protein 170)
- PMS2P3 (PMS1 homolog 2, mismatch repair system component pseudogene 3)
- FZD2 (frizzled class receptor 2)
- NPRL3 (NPR3 like, GATOR1 complex subunit)
- ARHGAP11A (Rho GTPase activating protein 11A)
- APAF1 (apoptotic peptidase activating factor 1)

Down-regulated or lower (89):
AASDHPPT, ACO1, AIMP2, AOAH, ARL6IP4, ASB4, ASGR1, ATP11B, ATP2C1, ATP5PD, ATXN10, AVEN, BCL2L1, BEND5, BMP7, CASP6, CDC14A, CERS4, COL6A1, CROCC, CSNK2A1, CTNND1, DAXX, DIAPH1, DMP1,
DNAJC4, DOCK6, DPYD, EPB41L3, ERAP1, ERBIN, ETS2, EXO5, FMO2, GAL, GCAT, GHITM, HBB, HGFAC, IKBKE, JADE2, KCNS3, LGALS8, MAPKAPK2, MYO10, NET1, NOP14-AS1, NQO2, P3H2, PAIP1,
PAK6, PCM1, PIH1D1, PIK3C3, PNLIPRP1, PPP1R12B, PPP1R13L, PPP2R3C, PRB1, PRDX6, PRKAR1B, PUS7L, PYGL, RAP1GAP, RASGRF1, RFC2, RFX5, SERPINA6, SF1, SLC25A46, SMARCC1, SMNDC1, ST6GAL1, SYT1, SYT11,
TATDN2, TBPL1, TNFRSF9, TRMT5, TUBB6, ZNF783, ZNF787, ZNF79, ZNF83, ZNHIT2, ZNHIT3, ZNHIT6, ZSCAN12, ZYX

Gene list: CPC006 WSUDLCL2 6H-trichostatin a-10.0
